# BE-31-XV38_0.01uM

Organism: Homo sapiens
Source: Harmonizome dataset NIBR DRUG-seq U2OS MoA Box Gene Expression Profiles
Set type: drug perturbation
Association: gene-drug perturbation associations by differential expression of gene following drug perturbation
Measurement: gene expression by RNA-seq

Dose=0.01uM, Camptothecin, topoisomerase I targeting TOP1 (Novartis, 24360)

Increased expression (17):
- BUD31 (BUD31 spliceosome associated protein)
- RPL34 (ribosomal protein L34)
- S100A6 (S100 calcium binding protein A6)
- FAU (FAU ubiquitin like and ribosomal protein S30 fusion)
- TUBA1C (tubulin alpha 1c)
- NME1 (NME/NM23 nucleoside diphosphate kinase 1)
- PTTG1 (PTTG1 regulator of sister chromatid separation, securin)
- PSMB3 (proteasome 20S subunit beta 3)
- CRYAB (crystallin alpha B)
- RPLP2 (ribosomal protein lateral stalk subunit P2)
- MYL12B (myosin light chain 12B)
- S100A11 (S100 calcium binding protein A11)
- GSTP1 (glutathione S-transferase pi 1)
- RPL15 (ribosomal protein L15)
- DYNLL1 (dynein light chain LC8-type 1)
- TUBA1B (tubulin alpha 1b)
- NDUFS7 (NADH:ubiquinone oxidoreductase core subunit S7)

Decreased expression (22):
- DHRS2 (dehydrogenase/reductase 2)
- MCM3 (minichromosome maintenance complex component 3)
- MCM6 (minichromosome maintenance complex component 6)
- HSD17B4 (hydroxysteroid 17-beta dehydrogenase 4)
- MCM7 (minichromosome maintenance complex component 7)
- MCM5 (minichromosome maintenance complex component 5)
- RRM2 (ribonucleotide reductase regulatory subunit M2)
- SERPINH1 (serpin family H member 1)
- CARHSP1 (calcium regulated heat stable protein 1)
- SPARC (secreted protein acidic and cysteine rich)
- HNRNPA2B1 (heterogeneous nuclear ribonucleoprotein A2/B1)
- VPS72 (vacuolar protein sorting 72 homolog)
- SNRNP200 (small nuclear ribonucleoprotein U5 subunit 200)
- GINS2 (GINS complex subunit 2)
- EAPP (E2F associated phosphoprotein)
- CS (citrate synthase)
- EDN2 (endothelin 2)
- PKM (pyruvate kinase M1/2)
- SF3B3 (splicing factor 3b subunit 3)
- TRIM28 (tripartite motif containing 28)
- CKAP5 (cytoskeleton associated protein 5)
- TK1 (thymidine kinase 1)

Link: https://pubchem.ncbi.nlm.nih.gov/compound/24360
